CRCGN016_MCF10A.WT.HP_24H:M23
Homo sapiens, Harmonizome dataset Carcinogenome Chemical Perturbation Carcinogenicity Signatures

dimetridazole 32.79 um perturbation at 24 h in MCF10A.WT.HP (Carcinogenome)

Set type: small molecule perturbation
Association: gene-small molecule perturbation associations by differential expression of gene following small molecule perturbation
Measurement: gene expression by L1000 assay

Increased expression (27):
- TBX2 (T-box transcription factor 2)
- ABHD6 (abhydrolase domain containing 6, acylglycerol lipase)
- ABHD4 (abhydrolase domain containing 4, N-acyl phospholipase B)
- CXCR4 (C-X-C motif chemokine receptor 4)
- AMDHD2 (amidohydrolase domain containing 2)
- HBA1 (hemoglobin subunit alpha 1)
- MAP7 (microtubule associated protein 7)
- CASP2 (caspase 2)
- RTN2 (reticulon 2)
- HBB (hemoglobin subunit beta)
- GRB10 (growth factor receptor bound protein 10)
- HERPUD1 (homocysteine inducible ER protein with ubiquitin like domain 1)
- LAMC3 (laminin subunit gamma 3)
- SQOR (sulfide quinone oxidoreductase)
- NFATC3 (nuclear factor of activated T cells 3)
- TRIM13 (tripartite motif containing 13)
- RBBP5 (RB binding protein 5, histone lysine methyltransferase complex subunit)
- CGRRF1 (cell growth regulator with ring finger domain 1)
- COX17 (cytochrome c oxidase copper chaperone COX17)
- LDAF1 (lipid droplet assembly factor 1)
- CDT1 (chromatin licensing and DNA replication factor 1)
- SUPV3L1 (Suv3 like RNA helicase)
- SHMT1 (serine hydroxymethyltransferase 1)
- MAFK (MAF bZIP transcription factor K)
- BCAS4 (breast carcinoma amplified sequence 4)
- CASKIN2 (CASK interacting protein 2)
- DNASE1L3 (deoxyribonuclease 1L3)

Decreased expression (13):
- CCNB1 (cyclin B1)
- DNM1L (dynamin 1L)
- HEATR1 (HEAT repeat containing 1)
- GDF15 (growth differentiation factor 15)
- PSIP1 (PC4 and SRSF1 interacting protein 1)
- MAPKAPK3 (MAPK activated protein kinase 3)
- YARS2 (tyrosyl-tRNA synthetase 2)
- TRAP1 (TNF receptor associated protein 1)
- TRIP12 (thyroid hormone receptor interactor 12)
- TIPARP (TCDD inducible poly(ADP-ribose) polymerase)
- ALDH1A1 (aldehyde dehydrogenase 1 family member A1)
- ALDH7A1 (aldehyde dehydrogenase 7 family member A1)
- PARK7 (Parkinsonism associated deglycase)
